Organism: Homo sapiens
Source: ChEA3 benchmark signatures
Content: genes that go down after a single transcription factor is knocked out, knocked down or overexpressed (GEO study)

Genes (505):
ABCA12 ABCA2 ABCA3 ABCC11 ACACA ACIN1 ACLY ACSL1 ACTB ACTL6A ADAR ADCY6 AGR2 AGR3 AGRN AHNAK AIDA AKT1 ANAPC5 ANXA2 ANXA5 ANXA6 AP1G1 APLP2 APP
ARCN1 ARF1 ARF3 ARHGAP35 ARHGEF12 ARPC3 ARPC5 ARPP19 ASPM ASS1 ATAD2 ATP13A3 ATP1A1 ATP2A2 ATP5MC2 ATP6V1A AZGP1 AZIN1 B4GALT1 BCL2L1 BCL9L BLOC1S6 BLTP2 BPTF BRD2
BRI3BP CALM1 CALR CANT1 CAPN1 CAT CBX3 CBX5 CCAR1 CCT2 CD164 CD24 CD46 CD59 CDC42BPA CDC50A CDK1 CDK2AP1 CDK5RAP2 CENPF CERS2 CFB CFL1 CHCHD2 CHD3
CHURC1 CKAP5 CLDN1 CLPTM1L CLTC CMTM6 CNN3 CNOT12 COASY COL12A1 COPA COPB1 COPB2 COPG1 COPZ1 CORO1B COX15 CPE CPNE3 CPT1A CREBBP CREG1 CRIM1 CS CSE1L
CSNK1D CTNNA1 CTNND1 CYBRD1 DAB2IP DAG1 DARS2 DDB1 DDR1 DDX39B DDX3X DDX5 DEK DHCR24 DHCR7 DHFR DHTKD1 DHX15 DHX9 DIAPH1 DLGAP5 DNAJC22 DSP DST DSTN
DYNC1H1 DYNC2I2 ECT2 EDN1 EEF1A1 EEF1G EEF2 EFEMP1 EFHD1 EI24 EID1 EIF2AK2 EIF2S3 EIF3C EIF4A1 EIF4A2 EIF4A3 EIF4G1 EIF4H ELAPOR1 EMP2 ENO1 ENSA ERBB3 ERGIC1
EVPL EWSR1 EZR FADS1 FAM120A FANCI FBXO9 FDFT1 FDPS FEN1 FKBP5 FLII FLNA FUS FZR1 G3BP1 GANAB GATA3 GCN1 GDI2 GFUS GGT6 GLG1 GLO1 GLUD1
GLUL GNAS GNB1 GNG11 GOLGB1 GPR107 GREB1 GRHL2 GSTM3 GTF2I GTF3C1 H3-3A HACD3 HDLBP HMGB1 HMGN2 HNRNPA1 HNRNPA2B1 HNRNPA3 HNRNPF HNRNPH1 HNRNPK HNRNPL HNRNPR HNRNPUL1
HOMER2 HP1BP3 HSBP1 HSP90AB1 HSP90B1 HSPA1A HSPA4 HSPA8 HUWE1 IARS2 ICMT IDI1 IFIT1 IFIT3 IFT80 IGFBP5 ILF3 IQGAP1 ITGB4 JUP KAT6A KCNK2 KCTD3 KDELR2 KIF11
KMT2D KNTC1 KRT19 LAMA5 LAMC1 LASP1 LIMK2 LMNA LMNB1 LMNB2 LRBA LSS LUC7L3 LURAP1L LYPLA1 MAGED1 MAGED2 MATR3 MBNL1 MBTPS1 MCCC2 MCM3 MCM3AP MCM4 MCM7
MED12 MED13L MGP MIMS2 MKI67 MLEC MON2 MT-ATP6 MT-ATP8 MT-CO1 MT-CO2 MT-CO3 MT-CYB MT-ND1 MT-ND2 MT-ND3 MT-ND4 MT-ND4L MT-ND5 MT-ND6 MTATP6P1 MTCL2 MTHFD1 MX1 MYH9
MYL12B MYL6 MYO1E MYOF MYORG NAP1L1 NCAPD3 NDST1 NDUFB5 NFIC NIBAN2 NIPAL3 NKTR NOLC1 NONO NPM1 NUCKS1 NUCLEOLIN NUMA1 NUPR1 OAS3 OASL OLFML3 OSBPL9 PAICS
PAK2 PARP1 PBX1 PCNA PCYT1A PDCD6IP PDE4DIP PDXDC1 PEBP1 PEG10 PGD PGK1 PGR PIGX PIP PKM PLEC PLXNB2 POGLUT3 POLR2A PPIA PPP2R1A PRC1 PRELID1 PREX1
PRKAR1A PRKDC PRLR PRP4K PRPF8 PRRC2A PRRC2B PRRC2C PTMA PTPN11 PTPRA PTPRF PXMP4 RAB11A RAB18 RAB1B RAB5C RACK1 RAN RBM25 RBM39 RBMX RCAN1 RDX RECQL
REEP5 RERG RNASE1 RPL11 RPL13A RPL15 RPL17 RPL18A RPL21 RPL23 RPL23AP42 RPL3 RPL31 RPL35 RPL35A RPL39 RPL41 RPL6 RPL7A RPL9 RPN1 RPS10 RPS15A RPS17 RPS18
RPS24 RPS26 RPS27 RPS3 RPS3A RPS6 RPS7 RPS8 RPSA RRM1 RRM2 RTN3 S100A10 S100A6 SATB1 SDHC SEC16A SEC62 SEMA3C SEPTIN11 SEPTIN6 SERF2 SERPINA1 SERPINA6 SERPINB8
SET SFPQ SLC22A5 SLC25A44 SLC39A9 SMARCA1 SMARCC1 SMARCE1 SMC1A SMC2 SMC4 SMG1 SMG7 SMIM14 SNRPB SOD2 SORL1 SPINK5 SPINT1 SPTBN2 SPTLC2 SPTSSB SQLE SREBF1 SRP14
SRRM2 SRSF2 SRSF3 ST6GAL1 STAT1 STAT3 STC2 STOM STT3A SUMF2 SUMO2 SYAP1 SYCP2 SYNE2 SYNGR2 TAF15 TAGLN2 TAOK1 TCAF1 TENM3 TFDP1 TFF3 TFRC TGFB3 THBS1
THSD4 TIMELESS TIMP2 TKFC TLE5 TM7SF2 TM9SF2 TMBIM6 TMED10 TMED2 TMEM106C TMEM123 TMEM139 TMPO TMSB10 TMSB4X TMT1A TNPO1 TNRC18 TNS3 TOMM20 TOP2A TPM3 TPR TRIM25
TRIM56 TRPS1 TRPV6 TSPAN13 TSPO TSPYL1 TTC3 TUBA1A TUBA1B TUBB4B U2AF2 UBA1 UBAP2L USP7 UTRN VARS1 VAV3 VEZF1 VPS13D WNK1 WWC3 XBP1P1 XRCC5 YWHAB YWHAE
YWHAQ ZC3H11A ZNF207 ZNF664 ZWINT

Experiment: IRX6 SIRNA T47D HUMAN GSE79586 RNASEQ DOWN
